Gene list: Polya P7 Hmgcs2 Ko GSE158853 1
Species: Mus musculus
Database: Enrichr library RNAseq Automatic GEO Signatures Mouse
Study: GSE158853
Set type: genes differentially expressed between conditions of a GEO RNA-seq study

Up-regulated or higher (250):
S100a10, Agap2, Gns, Ehhadh, Ogdh, Aco2, Tnfrsf12a, Aldh1b1, Vwf, Cmbl, Dennd2b, Mrpl45, Hsd17b4, Cpt2, Retsat, Renbp, Acox1, Ppcs, Shmt2, Fam162a, Flnb, Gaa, Gm10359, Uqcrc2, Arxes2,
Depp1, Tmem140, Gabarapl1, Sbk1, Eps8l2, Cyp4a10, Dnaja3, Ftl1, Plin2, Ddx28, Pex1, Srxn1, Pgam1, Apoc2, Pnpla8, Cyp4f17, Slc25a13, Clstn3, Nln, Arsa, Abcd3, Rapgef4, Slc25a4, Hdc, Tns2,
Flcn, Ephx2, Gstt2, Tpi1, Mroh1, Aldh1a7, Cldn2, Slc35f2, Abcb4, Gpt2, Iba57, Timm44, Acot2, Fabp2, Gapdh, Baat, Entpd5, Miga2, Fam131c, Trib3, Gstp1, Vegfb, Ggt1, Eno1, Cgref1,
Gpi1, Ppp1r10, Enc1, Ugdh, Aqp3, Gsto1, Plin3, Ephx1, Acsm3, Cluh, Pcsk5, Cyp3a25, Igsf11, Baiap2l2, Mocos, Sack1a, Sulf2, Mtor, Decr1, Pik3c2a, Adipor2, Eci1, Ghitm, Aprt, Pnpla2,
Alpl, Arhgap10, Ppp2r2d, Prune1, Clk1, Slc7a2, Nt5e, Dusp3, Strbp, Tmem143, Idh3b, Nlrp12, Glt1d1, Tmed5, Ndufs1, Pgm3, Myo15b, Cbr3, Gpx4, Abcb8, Polg, Mfn2, Idh2, Fnip1, Pafah2,
Etfdh, Angptl4, Cidec, Slc35f5, Grpel2, Aqp4, Aass, Osbpl1a, Aox1, Aldh1a1, Sult1c2, Chchd2l2, Abcc12, Zfyve26, 2010003K11Rik, Gm5345, Slc22a5, Cpt1a, Sgk2, Pgap6, Apoc2l, Abhd6, Tspan31, Slc25a5, Tmem106b,
Gm12671, Hsd17b13, Slc25a34, Cln6, Bag4, Them7, Hcar2, Als2cl, Gga2, Gucy2c, Afg3l2, Coq9, Chchd10, Rragd, Atp5f1b, Ctsl, Aldoa, Cntnap1, Man2a1, Gsta2, Tbc1d30, Eif2ak3, Dnmbp, Kif21a, Tmem82,
Mdh2, Nhlrc3, Lactb2, Cyp4a14, Tor1b, Mif, Ddc, Tmem135, Enpep, Clybl, Gna12, Qtman, Vps29, Rab11fip4, Loxl2, Apoa4, Mapre3, Phb1, Tlr5, Immt, Cbr1, Fabp1, Rab30, Cyp8b1, Cyc1,
Ugt1a6b, Pdk4, Acaa1b, Obscn, Gpam, Vps13d, Tmem120a, Atad3a, Siae, Uap1l1, Pex11a, Fdxr, Fh1, Creg1, Gsr, Gprc5b, Acot1, Fads2, Pgk1, Dlst, Ccng2, Hspd1, Synpo, Nr1d1, Kctd17,
Cyp3a44, Slc25a20, Lonp1, Bex2, Txnrd1, Sel1l3, Suclg1, Gpnmb, Gstt3, Slc16a7, Nudt12, Hsdl2, Neu1, Cyp4a12b, Lpin2, Me1, Grpel1, Comtd1, Ctsz, Cpt1b, Acacb, Nabp1, Baiap2l1, Mcoln1, Glyat

Down-regulated or lower (250):
Hhip, Kank2, Slc1a4, Gstm7, Rhbg, Cars1, Igkc, Prox1, Ighm, Khk, Tcf21, Il1rap, Cyp2c70, Ces1c, Grk1, Sult2a6, Hc, Slc34a2, H1f10, Cldn3, Ihh, Ier2, Clec4f, Apoh, Lpl,
Itm2c, Papss2, Gm8893, Pde4b, Hsd17b2, Scd1, Gulo, Gstm2, Mbl2, Pkdcc, Vtn, Fbxl21, Bhlhe40, Inhca, Fzd8, Spin2c, Nr4a1, Ttr, Cyp2c69, Gm10401, Ang, Rorc, D630039A03Rik, Pklr, Cyp2d40,
Dlk1, Akr1c20, Errfi1, Reln, Tnfrsf19, Prok1, Nrn1, Leap2, Mid1ip1, Fga, Cfi, Cyp2e1, Fetub, Nuak2, Enho, Gfra1, Spry4, Asgr1, Pcp4l1, Il1b, Dpy19l3, Bcorl1, Sult1b1, Nfyb, Tmem63a,
Ahsg, Lrg1, Plg, Pon1, Rgn, Rbp1, Magee1, Akr1c6, Rdh5, Pnliprp1, Pacsin3, Dnai1, Gc, Ociad2, Fbxl14, Aldh2, Ecm1, Hgfac, Nat8f1, Serpina11, Prlr, Hdac5, Ccdc125, Vipr1, Gchfr,
Acnat2, Lect2, Sowahb, Serpina6, Ppp1r3b, Per1, Serpina1a, Cbx4, Lgr5, Il18, Prom1, Ipcef1, Lmln, D630003M21Rik, Slc22a7, Amy1, Tpmt, Cyp2b13, Tstd1, Ahdc1, Nags, C8g, Mims2, Adgrf1, Pnp,
Bace2, Pnpla3, Itih4, Inhbb, Gpld1, Lipc, Rbm12, Sox10, Ccl9, Mug1, Cdkn1c, Serpina1d, Mpnd, Tgm1, Serpind1, Fgg, Lum, Susd4, Afm, Lifr, Akr1b7, Serpina3m, Igsf8, Cd209f, Itih3,
Dcn, Dusp5, Zfp334, Tcf7, Rarres2, Rogdi, Cd209g, Rnf43, Ppib, Ces2a, Hao2, Serpina1c, BC089597, Gamt, Fasn, Inhbc, Srebf1, Prdx4, Pou2f2, Lrig1, Slc13a3, Palm, Skil, Cyp3a63-ps, B3galt1,
Sdc2, Tspan14, Rasl11b, Klkb1, Tbc1d2b, Serpina3n, Hsd3b1, Dbt, Itih1, Mst1r, Rnase4, 9030619P08Rik, L3mbtl3, Fgb, Rnf144b, Alb, Rdh9, Wnk4, Ambp, Dio1, Itih2, Tmem141, Ccnd1, Hsd3b3, Fgf1,
Cyp2c68, Tsc22d1, Rbfox2, Ptk7, Pxmp2, Sack1f, Cd79b, Itm2a, Cyp2c50, Habp2, Serpinf2, Tnxb, Svil, Slc44a5, Dnajc12, Lrrc3, Ebpl, Mmp2, Tgfbi, H1f2, Notum, Trib1, Gprc5c, S1pr1, Foxa3,
Ube2w, A630076J17Rik, Pde6c, Cpq, Aph1c, Angptl8, Dusp6, Tcf4, Serpina1e, Sult2a8, Ces2g, Id1, Avpr1a, Cyp2c54, Serpinc1, Cpb2, Wif1, Tcf24, Ces3a, Cp, GM9747, Xbp1, Hmgcs2, Qpct, Tsc22d3
